Organism: Homo sapiens
Source: Harmonizome dataset Carcinogenome Chemical Perturbation Carcinogenicity Signatures
Set type: small molecule perturbation
Association: gene-small molecule perturbation associations by differential expression of gene following small molecule perturbation
Measurement: gene expression by L1000 assay

Increased expression (30):
FKBP14, MAPKAPK5, CHMP6, FGFR4, TIAM1, SLC25A13, TOMM34, KDM5D, NVL, BPHL, USP9Y, YTHDF1, EIF1AY, NFKBIE, CENPE, IL10RA, DDX3Y, PECR, HYOU1, MMP2, FIRRM, AURKB, MIS18A, ASGR1, VANGL1,
TRAPPC6A, PMCH, HACD3, GSTZ1, CHFR

Decreased expression (25):
- CD81 (CD81 molecule)
- RPS5 (ribosomal protein S5)
- ANKRD10 (ankyrin repeat domain 10)
- DECR1 (2,4-dienoyl-CoA reductase 1)
- THAP11 (THAP domain containing 11)
- CD320 (CD320 molecule)
- SMC1A (structural maintenance of chromosomes 1A)
- BASP1 (brain abundant membrane attached signal protein 1)
- ZMYM2 (zinc finger MYM-type containing 2)
- RPA3 (replication protein A3)
- CBR3 (carbonyl reductase 3)
- KDM5C (lysine demethylase 5C)
- CRTAP (cartilage associated protein)
- USP9X (ubiquitin specific peptidase 9 X-linked)
- LOC124905557 (eukaryotic translation initiation factor 1A, X-chromosomal)
- RPS29 (ribosomal protein S29)
- RPS12 (ribosomal protein S12)
- IRS2 (insulin receptor substrate 2)
- ARGLU1 (arginine and glutamate rich 1)
- COMMD1 (copper metabolism domain containing 1)
- RPL18 (ribosomal protein L18)
- PLCB3 (phospholipase C beta 3)
- FAU (FAU ubiquitin like and ribosomal protein S30 fusion)
- PUDP (pseudouridine 5'-phosphatase)
- KAT7 (lysine acetyltransferase 7)

Set: CRCGN015_MCF10A.TP53.M_24H:N20
DMSO perturbation at 24 h in MCF10A.TP53.M (Carcinogenome)
